Set: Ferulic acid_NCI-H2122
Species: Homo sapiens
Database: Harmonizome dataset Tahoe Therapeutics Tahoe 100M Perturbation Atlas
Description: Ferulic acid perturbation in NCI-H2122 cell line (Tahoe Therapeutics)
Set type: drug perturbation
Association: gene-drug perturbation associations by differential expression of gene following drug perturbation
Measurement: gene expression by RNA-seq

Increased expression (100):
- NDRG1 (N-myc downstream regulated 1)
- PDE4D (phosphodiesterase 4D)
- PDE10A (phosphodiesterase 10A)
- RORA (RAR related orphan receptor A)
- HSP90AB1 (heat shock protein 90 alpha family class B member 1)
- FAM13A (family with sequence similarity 13 member A)
- MT2A (metallothionein 2A)
- ELL2 (elongation factor for RNA polymerase II 2)
- NALF1 (NALCN channel auxiliary factor 1)
- HSP90B1 (heat shock protein 90 beta family member 1)
- ATP2B1 (ATPase plasma membrane Ca2+ transporting 1)
- GRB10 (growth factor receptor bound protein 10)
- APP (amyloid beta precursor protein)
- AGAP1 (ArfGAP with GTPase domain, ankyrin repeat and PH domain 1)
- LIMCH1 (LIM and calponin homology domains 1)
- SMOC1 (SPARC related modular calcium binding 1)
- CD55 (CD55 molecule (Cromer blood group))
- CRIM1 (cysteine rich transmembrane BMP regulator 1)
- PRELID2 (PRELI domain containing 2)
- FNDC3B (fibronectin type III domain containing 3B)
- RAB40C (RAB40C, member RAS oncogene family)
- EXT1 (exostosin glycosyltransferase 1)
- PTMA (prothymosin alpha)
- P4HB (prolyl 4-hydroxylase subunit beta)
- ERRFI1 (ERBB receptor feedback inhibitor 1)
- RTN4 (reticulon 4)
- EEF2 (eukaryotic translation elongation factor 2)
- PDLIM5 (PDZ and LIM domain 5)
- TENT5A (terminal nucleotidyltransferase 5A)
- ASPH (aspartate beta-hydroxylase)
- CCNY (cyclin Y)
- ESYT2 (extended synaptotagmin 2)
- MBOAT2 (membrane bound glycerophospholipid O-acyltransferase 2)
- ADAMTS6 (ADAM metallopeptidase with thrombospondin type 1 motif 6)
- HSPA8 (heat shock protein family A (Hsp70) member 8)
- MAP4K4 (mitogen-activated protein kinase kinase kinase kinase 4)
- LOC112694756 (uncharaterized LOC112694756)
- MYH9 (myosin heavy chain 9)
- RICTOR (RPTOR independent companion of MTOR complex 2)
- RPL37 (ribosomal protein L37)
- GAPDH (glyceraldehyde-3-phosphate dehydrogenase)
- MXI1 (MAX interactor 1, dimerization protein)
- FLNB (filamin B)
- VEGFA (vascular endothelial growth factor A)
- ANKRD11 (ankyrin repeat domain 11)
- RIOK3 (RIO kinase 3)
- EFNA5 (ephrin A5)
- ACBD6 (acyl-CoA binding domain containing 6)
- NCKAP1 (NCK associated protein 1)
- TNKS (tankyrase)
- ATP2B4 (ATPase plasma membrane Ca2+ transporting 4)
- RACK1 (receptor for activated C kinase 1)
- AHR (aryl hydrocarbon receptor)
- MCTP1 (multiple C2 and transmembrane domain containing 1)
- KANSL1 (KAT8 regulatory NSL complex subunit 1)
- DOCK5 (dedicator of cytokinesis 5)
- EIF4G2 (eukaryotic translation initiation factor 4 gamma 2)
- UMAD1 (UBAP1-MVB12-associated (UMA) domain containing 1)
- MAP3K2 (mitogen-activated protein kinase kinase kinase 2)
- HOOK2 (hook microtubule tethering protein 2)
- SLC2A1 (solute carrier family 2 member 1)
- PTPRJ (protein tyrosine phosphatase receptor type J)
- FUS (FUS DNA/RNA binding protein)
- ANKHD1 (ankyrin repeat and KH domain containing 1)
- MNAT1 (MNAT1 component of CDK activating kinase)
- ENO1 (enolase 1)
- FNBP1L (formin binding protein 1 like)
- IGFBP5 (insulin like growth factor binding protein 5)
- ABLIM1 (actin binding LIM protein 1)
- RPS23 (ribosomal protein S23)
- DDX5 (DEAD-box helicase 5)
- IGF2BP3 (insulin like growth factor 2 mRNA binding protein 3)
- KMT2E (lysine methyltransferase 2E (inactive))
- UBAP2L (ubiquitin associated protein 2 like)
- ACTG1 (actin gamma 1)
- RBCK1 (RANBP2-type and C3HC4-type zinc finger containing 1)
- TAF15 (TATA-box binding protein associated factor 15)
- RIGI (RNA sensor RIG-I)
- HIF1A (hypoxia inducible factor 1 subunit alpha)
- DDB1 (damage specific DNA binding protein 1)
- TMEM87A (transmembrane protein 87A)
- LMTK2 (lemur tail kinase 2)
- MATR3 (matrin 3)
- TANC1 (tetratricopeptide repeat, ankyrin repeat and coiled-coil containing 1)
- CCDC88A (coiled-coil and HOOK domain protein 88A)
- CTNNA1 (catenin alpha 1)
- PTGS2 (prostaglandin-endoperoxide synthase 2)
- PEAK1 (pseudopodium enriched atypical kinase 1)
- YWHAG (tyrosine 3-monooxygenase/tryptophan 5-monooxygenase activation protein gamma)
- NFAT5 (nuclear factor of activated T cells 5)
- LUC7L2 (LUC7 like 2, pre-mRNA splicing factor)
- ASAP1 (ArfGAP with SH3 domain, ankyrin repeat and PH domain 1)
- CSDE1 (cold shock domain containing E1)
- SLC5A3 (solute carrier family 5 member 3)
- MON2 (MON2 regulator of endosome-to-Golgi trafficking)
- TOP1 (DNA topoisomerase I)
- ARHGAP21 (Rho GTPase activating protein 21)
- VPS13C (vacuolar protein sorting 13 homolog C)
- BMPR1A (bone morphogenetic protein receptor type 1A)
- VEZT (vezatin, adherens junctions transmembrane protein)

Decreased expression (100):
- ATOSA (atos homolog A)
- ATP2C2 (ATPase secretory pathway Ca2+ transporting 2)
- CEACAM5 (CEA cell adhesion molecule 5)
- MDM2 (MDM2 proto-oncogene)
- FTL (ferritin light chain)
- SAMD4A (sterile alpha motif domain containing 4A)
- TPT1 (tumor protein, translationally-controlled 1)
- LPP (LIM domain containing preferred translocation partner in lipoma)
- LAMC2 (laminin subunit gamma 2)
- LMO7 (LIM domain 7)
- MAP3K20 (mitogen-activated protein kinase kinase kinase 20)
- ERBIN (erbb2 interacting protein)
- BACE2 (beta-secretase 2)
- RAI14 (retinoic acid induced 14)
- ANTXR2 (ANTXR cell adhesion molecule 2)
- IGFBP3 (insulin like growth factor binding protein 3)
- SVIL (supervillin)
- AKAP9 (A-kinase anchoring protein 9)
- CD44 (CD44 molecule (IN blood group))
- AFF4 (ALF transcription elongation factor 4)
- S100A9 (S100 calcium binding protein A9)
- MYO1E (myosin IE)
- GOLGA4 (golgin A4)
- ASH1L (ASH1 like histone lysine methyltransferase)
- SBF2 (SET binding factor 2)
- SLC24A3 (solute carrier family 24 member 3)
- TXNRD1 (thioredoxin reductase 1)
- KDM7A (lysine demethylase 7A)
- MCL1 (MCL1 apoptosis regulator, BCL2 family member)
- DLG1 (discs large MAGUK scaffold protein 1)
- IQGAP1 (IQ motif containing GTPase activating protein 1)
- RREB1 (ras responsive element binding protein 1)
- TAX1BP1 (Tax1 binding protein 1)
- PITPNC1 (phosphatidylinositol transfer protein cytoplasmic 1)
- ARIH1 (ariadne RBR E3 ubiquitin protein ligase 1)
- MAP3K5 (mitogen-activated protein kinase kinase kinase 5)
- SEMA3C (semaphorin 3C)
- RPS6 (ribosomal protein S6)
- S100A6 (S100 calcium binding protein A6)
- ANXA2 (annexin A2)
- BMPR2 (bone morphogenetic protein receptor type 2)
- ANKRD12 (ankyrin repeat domain 12)
- EPS8 (EGFR pathway substrate 8, signaling adaptor)
- RAD51B (RAD51 paralog B)
- H3-3B (H3.3 histone B)
- CTNND1 (catenin delta 1)
- PTPRM (protein tyrosine phosphatase receptor type M)
- UGCG (UDP-glucose ceramide glucosyltransferase)
- CYP1B1 (cytochrome P450 family 1 subfamily B member 1)
- MBD5 (methyl-CpG binding domain protein 5)
- PTPN12 (protein tyrosine phosphatase non-receptor type 12)
- GNAS (GNAS complex locus)
- SSH2 (slingshot protein phosphatase 2)
- FTH1 (ferritin heavy chain 1)
- SEMA3A (semaphorin 3A)
- ARID4B (AT-rich interaction domain 4B)
- ZKSCAN1 (zinc finger with KRAB and SCAN domains 1)
- NEDD4L (NEDD4 like E3 ubiquitin protein ligase)
- IFIT2 (interferon induced protein with tetratricopeptide repeats 2)
- GCLC (glutamate-cysteine ligase catalytic subunit)
- KRT17 (keratin 17)
- RBM15 (RNA binding motif protein 15)
- NHSL1 (NHS like 1)
- RPL31 (ribosomal protein L31)
- RPS24 (ribosomal protein S24)
- ITGA2 (integrin subunit alpha 2)
- STC1 (stanniocalcin 1)
- DSCAM (DS cell adhesion molecule)
- ACVR1 (activin A receptor type 1)
- RCOR1 (REST corepressor 1)
- ZNFX1 (zinc finger NFX1-type containing 1)
- CAPN2 (calpain 2)
- SEMA4B (semaphorin 4B)
- CEMIP (cell migration inducing hyaluronidase 1)
- ABHD17C (abhydrolase domain containing 17C, depalmitoylase)
- NPEPPS (aminopeptidase puromycin sensitive)
- RAB1A (RAB1A, member RAS oncogene family)
- RB1CC1 (RB1 inducible coiled-coil 1)
- RPL11 (ribosomal protein L11)
- S100A10 (S100 calcium binding protein A10)
- SRPK2 (SRSF protein kinase 2)
- WASF2 (WASP family member 2)
- KTN1 (kinectin 1)
- STK24 (serine/threonine kinase 24)
- ZBTB20 (zinc finger and BTB domain containing 20)
- BBX (BBX high mobility group box domain containing)
- MED13 (mediator complex subunit 13)
- OSMR (oncostatin M receptor)
- SERPINE1 (serpin family E member 1)
- RAB3GAP1 (RAB3 GTPase activating protein catalytic subunit 1)
- ERO1A (endoplasmic reticulum oxidoreductase 1 alpha)
- DENND4C (DENN domain containing 4C)
- FBXO11 (F-box protein 11)
- ZMYND8 (zinc finger MYND-type containing 8)
- SOX4 (SRY-box transcription factor 4)
- AHNAK (AHNAK nucleoprotein)
- ELF3 (E74 like ETS transcription factor 3)
- RPL12 (ribosomal protein L12)
- DIAPH1 (diaphanous related formin 1)
- SQSTM1 (sequestosome 1)
